Gene set: Piroxicam
Species: Homo sapiens
Database: Enrichr library LINCS L1000 Chem Pert Consensus Sigs
Set type: genes differentially expressed after treatment with a drug or compound
Resource: https://maayanlab.cloud/sigcom-lincs/#/Download

Up-regulated or higher (241):
ERBB4, IMP3, SPON1, COG7, KIF20A, SYT11, TNFRSF12A, NCALD, PRC1, LCP2, DLGAP5, EGR1, SH3BP4, DHRS3, CHI3L1, AKR1C2, NUSAP1, NPR3, CAPN7, KCNN4, CNN3, GRAMD2B, RAB5C, CD34, ATAD2,
BSPRY, EIF5, TNIK, CTSH, KIF14, NSL1, POSTN, PEA15, SAC3D1, UNC50, CADM1, TIMP1, DBP, MRPL40, TARBP1, SORBS2, FZD6, RPL10, ALDH1A3, TMEM204, NMB, RNF130, CPE, ARHGEF12, TACSTD2,
CANX, ALOX5, MTMR2, P2RY2, CREB1, KRT10, CXCL11, CD2, NDP, S100B, HDAC9, DNMT1, BIRC5, CX3CR1, TGFB1, VANGL1, MYO1B, GIMAP6, RASGRP1, ST18, SCGB2A1, TMEM126B, IGFBP2, PPL, PLA2G15,
MEIS2, PARP2, CAMK2N1, CD164, CDH2, COL9A2, NME4, MAMLD1, IL13RA2, PRSS21, B3GNT2, PIP4K2B, P2RY13, WSB1, RBP1, PLOD2, HSPG2, NRCAM, DHTKD1, ITGAV, DEPTOR, NRIP1, ASRGL1, PAFAH1B1, CA2,
CALML5, RRS1, MPPED2, CXCL10, CDC20, MGP, LUM, SLC1A3, CD200, GASK1B, SRSF1, TXNDC9, IL27RA, COL1A2, ATXN1, MRPL35, SMARCA1, EGLN3, AQP5, YAP1, NUP107, HACD3, MMP7, MRTFB, MCM3,
SNRPA, KRT7, LMO3, PRKCH, LRP8, PDGFC, PLOD1, GIMAP4, WWTR1, MECOM, GPR88, TNC, UCHL1, STAP2, AKR1C1, DLG1, NPY, GOLT1B, CS, RAB25, PEG10, HES1, MCM10, SLC25A14, TMEM87A,
LUC7L3, PRR7, NDFIP1, CDC42, EED, HNMT, ZIC1, RCN2, NQO1, AP1S2, PHB2, NDUFAB1, USP48, TRIB2, POLR2I, CP, CTSZ, TNFSF10, EMX2, TOP2A, GPNMB, RHOBTB3, TAGLN2, SIX1, PLSCR3,
SPP1, SMAD6, DNAJA3, AZGP1, HACD1, NUDT4, TENM4, ASPM, PTP4A3, ATP2B4, NMD3, SCG2, ASF1A, PGAM1, CCNA2, FRMD4B, SMYD2, FST, GNA15, PER3, PTPRZ1, ID4, GALNT6, CCNB1, ITGA4,
IGFBP5, APEX1, AKR1C3, NRP1, TATDN2, PPP1R14B, ANP32E, MAD2L1, RPS6KA2, B3GALNT1, IPO13, SNAPC3, CKAP4, CIAO3, CEP55, CXCL9, CLEC2B, IFRD2, LMO4, ATP6V0E2, TPD52L1, VPS72, ADH5, SPDL1, GDE1,
SMAD1, SST, MED28, RDX, CEP57, ZNF22, TNFRSF11B, NREP, LPAR6, STARD7, ESYT1, ANKRD49, LSM2, LGR5, LSM5, EXOC5

Down-regulated or lower (250):
ABHD6, ACAA2, ACAT2, ACKR1, ADAMTS1, ADD3, ADGRG2, ADGRG6, ADH1B, AGTR1, ALDOB, APOD, AQP3, AQP9, AREG, ARG2, ASS1, ATF3, BASP1, BCAP31, BICC1, BLNK, BMP6, BTG1, BTG2,
C1R, C1S, C2CD5, C3, CAST, CCL21, CCNB2, CDH1, CDH17, CDK17, CDKN1A, CEACAM5, CEACAM6, CEACAM7, CFD, CFDP1, CHGB, CHMP2A, CHP2, CLCA1, CLCA4, CLEC3B, CLIC5, CLU, COL14A1,
CRISP3, CTH, CXCL1, CXCL12, CXCL14, CXCL2, CXCL3, CXCL5, CXCL6, CYFIP2, CYP4B1, CYP51A1, CYTIP, DAXX, DDIT4, DEGS1, DES, DHRS7, DIPK1A, DLD, DNAJC12, DNMT3A, DPEP1, DPYSL2, DUSP5,
E2F2, ECM1, EDN3, EEF1A2, EFNA5, EHD3, F2RL1, FABP1, FCGBP, FGF9, FGFR3, FILIP1L, GAS1, GEM, GNG12, GPA33, GPR137B, GPRC5A, GPX2, GSPT2, GSTA1, HEATR1, HECA, HEPH, HGF,
HMOX1, HSD17B2, IFI27, IFITM1, IFITM2, IGFBP1, IGFBP4, IL1R2, IL6, IRF6, IRF7, IRS2, JCHAIN, KCTD9, KIAA0930, KLF4, KLF6, KRT19, KRT20, L1TD1, LAMA2, LAMB1, LGALS4, LPAR2, LSP1,
LTBP4, LXN, MAFB, MAGEA3, MAP1LC3B, MAP7, MAPKAPK2, MBOAT7, MBP, MCAM, MCOLN1, MEP1A, MFAP4, MGLL, MMP1, MMP19, MSLN, MT1X, MUC2, MUC5B, NAMPT, NAT1, NEFM, NELL2, NID2,
NLRP2, NNMT, NOTCH1, NPTX2, NPY1R, NR2F2, NR3C1, NUDT9, OGDH, OLFM4, OLFML1, OPN3, OSBPL2, PBX3, PCMTD2, PCNA, PDGFRL, PDZK1, PDZK1IP1, PELI1, PHLDA1, PI3, PIM1, PIP, PLA2G2A,
PPP1R15A, PRR5L, PRSS3, PTGDS, PTP4A1, PTX3, PVALB, QPCT, RAB11FIP1, RAB9A, RABAC1, RARRES1, RARRES2, RCOR1, RETREG1, RFTN1, RGS1, RGS13, RGS5, RHOF, RNH1, RPS4Y1, S100P, SARAF, SAT1,
SCD5, SELENBP1, SELENOP, SERPINB5, SERPINB9, SH2B3, SIK1, SIRT3, SLC17A7, SLC1A1, SLC26A3, SLC39A14, SLC3A1, SMC1A, SPINK1, SPINK2, SPINK4, SPINT2, STAB1, STC1, STK10, STUB1, STXBP2, SVEP1, SWAP70,
TENT5C, TFF1, TFF3, TFPI, TFPI2, TMT1A, TMX4, TNFAIP6, TNFRSF10B, TOB1, TPM2, TSC22D3, TSPAN13, TSPAN8, TST, TXNIP, UAP1, UFM1, VAMP1, WDTC1, XPNPEP1, XPO7, YPEL5, ZNF185, ZNF331
